Atorvastatin-300 mg/kg in Corn Oil-Rat-Liver-3d
Rattus norvegicus, Enrichr library DrugMatrix

Set type: genes differentially expressed in rat or human cells and tissues after a compound
Resource: https://ntp.niehs.nih.gov/drugmatrix/

Up-regulated or higher (297):
Ccl6, Psma1, Usp18, Cyb5b, Cr1l, Sec11a, Lgals3, Anpep, Gpnmb, Smpd1, Itih3, Sult1e1, Vps29, Cxadr, Gstm1, Arl2bp, Tmem97, LOC679725, Fmo5, P4hb, Mvd, Rps17, Cd63, Cyp51, Fads1,
Etf1, Fdft1, Calm2, Coa5, Isyna1, Txn1, Sqle, Grn, Elovl1, Cpt1a, Spp2, Rps6, Snx5, Plbd2, Pxmp4, Rps15, Mgmt, Rps8, Hspb8, Jpt2, Ebpl, Nedd8, S100b, Tagln2, Snw1,
Tmem254, Prps1, Vkorc1, Vdac2, Npc2, Pabir1, Acss2, Gng13, Tuba1b, Fkbp1a, Rpl10a, Rras, RT1-Da, C1h11orf58, Mrps5, Acsl3, Pdk4, Hprt1, Septin2, Rai14, Cdc42, Guk1, Aacs, Lsr, Rps20,
Cd74, Cltc, Tprg1l, Timm17a, Rexo2, Rpl39, Gadd45a, Nap1l4, Copb2, Msmo1, C1qa, Rps19, Pdlim1, Degs1, Me1, Rpsa, Cldn3, Gdi2, Cstb, Selenow, Comt, Copa, Nfe2, Cp, Tacr1,
Ttc1, Apoa1, Sc5d, Manba, Tmem147, Ldha, Tmed2, Pip4p1, Psmb3, Egln1, Bri3, Rps3a, Fads2, Dpp4, Kcna2, Rabep1, Pawr, Orm1, Stap2, Lcn2, Bsg, Psmc1, Trir, Lage3, C1qc,
Pgp, Dstn, Hp, Pgam1, Cyp2c22, Ghdc, Slc25a3, Atp5f1d, Dsp, Rraga, Ddx24, Eif2ak4, Hfe, Anxa5, Epcam, Odc1, Ctsd, Cdh1, Ccng1, Sigmar1, Hsd17b12, Psma6, Iah1, Katnbl1, Cops9,
Pnp, C1qb, Acly, Hacl1, Hmgcr, Csrp1, Ywhah, Pgrmc1, Tmem14c, Adra1b, Sgta, Plpp2, Rhog, Usp5, Sptbn1, Rab11a, Taldo1, Slc22a1, Snrpel1, Comp, Pebp1, Tnfrsf12a, Acaa2, Akr1d1, Atp6ap2,
Ube2b, Smad5, Pold4, Ccdc28a, Col4a1, Clu, Cycs, Capn15, Ldlr, Secisbp2l, Copz1, Tgif1, Hmgn3, Vps51, Arf5, Pmvk, Vdac3, Ctss, Ctsl, RGD1565157, Timm23, Mpnd, Rbm25l1, Fabp2, Use1,
Npm1, Pnpla2, Slc34a2, Nme2, Ctsf, Mrnip, Ephx1, Jagn1, Eif3g, Ap2m1, Tecpr1, Tyrobp, Lactb2, Cox5a, Cpn1, Arf4, Eif4a1, Rad23b, Prdx4, Rack1, Ppp2r1b, Nsdhl, Rrp7a, Ppp2ca, Cidea,
Abcb11, Myh9, Trnt1, Rdh11, Wdr1, Fabp7, Apoe, Cxcl9, Psmb9, RGD1561181, Cast, Hcfc1r1, Stat2, Eif4ebp1, Mrfap1, Hsd17b7, Ran, Tfg, Smim7, Pttg1ip, Spon2, Perp, Pgap6, Cavin3, Cfl1,
Idi1, Hmgcs1, Mif, Ebp, Cyp1a2, S100a16, Dhdds, Rpl29, Bex3, Proc, Plin3, Lss, Uso1, Calm3, Ppp1ca, Srsf11, Kras, Rps10, Sparc, Scarb1, Slc2a2, Cdkn3, Rpl10, Acta2, Hmga2,
Mfge8, Eif2s1, Hmgn1, Mvk, Eif2s2, Phlda3, Fasn, Slc3a2, Sub1, Atp5po, Atp5mc2, Atp6v1f, Hao2, Ube2z, Fabp1, Elovl6, Mrpl17, Canx, Myadm, Cfi, Tmem50a, Psma5

Down-regulated or lower (303):
Aadac, Aadat, Abat, Abca8a, Abcc6, Abhd14b, Acaa1b, Acadl, Acadm, Acads, Acadvl, Acat1, Acox1, Acsl1, Acy1, Adh1c, Adhfe1, Adi1, Adora3, Adtrp, Agt, Ahcy, Akr1c14, Akr7a3, Alad,
Alb, Alcam, Aldh3a2, Aldh6a1, Amacr, Amfr, Ang, Ankrd13c, Aox1, Apcs, Apoa2, Apoc1, As3mt, Atp5f1a, Atp5f1c, Atp5mc1, Atp5mc3, Atp5mf, Avpr1a, Azgp1, Baat, Banf1, Bckdhb, Bkgd, Bola1,
C3, C4bpb, C9, Ca3, Ca5a, Carhsp1, Cbs, Cd14, Cd302, Cdc50a, Cdo1, Ces1e, Chmp5, Cideb, Cisd1, Clpx, Cmbl, Cox7b, Cpb2, Creg1, Creld2, Crot, Csad, Ctdsp1, Cth,
Ctsc, Cul3, Cxcl12, Cxxc5, Cyb5a, Cyp2a2, Cyp2c11, Cyp2c6, Cyp2e1, Cyp3a23-3a1, Cyp4f6, Cyp7a1, Dcxr, Ddc, Decr1, Depp1, Dgat2, Dhrs1, Dhrs3, Dhtkd1, Uox, Echdc2, Eci3, Ehhadh, Ei24,
Eif5, Emc2, Emc3, Enpp3, Erp29, Esd, Etfb, F10, F5, Fah, Fam162a, Fbp1, Fbxo9, Fetub, Fgb, Fh, Ftcd, Furin, G0s2, G6pc1, Gamt, Gbe1, Gc, Gchfr, Gck,
Gckr, Gclc, Gls2, Glul, Glyatl2, Gnmt, Grhpr, Grpel1, Gsta2, Gsta3, Gstt3, Haao, Hadh, Hal, Hebp1, Hibadh, Hnrnpm, Hoga1, Hrg, Hsd17b6, HSD3B, Hspa5, Hspe1, Icam1, Id2,
Il33, Insig2, Isca2, Itih4, Ivd, Kank1, Khk, Klkb1, Kmo, Kynu, Lamtor2, Lcat, Ldhal1, Lipc, LOC120101643, LOC685548, Lrp1, Lypla1, Macrod1, Mag, Mal2, Maob, Mbl1, Mdh2, Mgst1,
Mpc1, Mrpl15, Mrpl16, Mrps33, Msrb1, Mtarc1, Mtarc2, Mtch2, Mxd4, Napa, Naxd, Ndufb5, Ndufb7, Ndufb8, Ndufs2, Ndufv2, Nfib, Nipsnap1, Nit1, Nit2, Nlgn2, Nme3, Nnt, Nqo1, Nr1h3,
Nr1h4, Nrep, Nt5e, Os9, Osgin1, Otc, Pah, Papss2, Pbld1, Pck1, Pdia3, Pdia4, Phb2, Pigr, Plg, Plpp3, Pmpca, Polg2, Pon2, Popdc2, Ppa1, Ppp1r3c, Prdx1, Prlr, Prodh1,
Prodh2, Prph, Psmb4, Psmb7, Psmg1, Pts, Pxmp2, Raly, Rarres2, Rbp1, Reep6, RGD1564906, RGD1565889, Rida, Rnase4, Rnls, Rpl12, Rpl32, Rpl35a, Rpl6, Sdc2, Sdf2l1, Sdhb, Selenof, Selenop,
Sephs2, Serp1, Serpina10, Serpina11, Serpina3c, Serpina3m, Serpind1, Serping1, Slc10a1, Slc19a2, Slc22a7, Slc27a2, Slc37a4, Slc38a3, Slco1a1, Slco2b1, Snrnp25, Sod1, Srd5a1, Srsf5, St3gal6, Stt3b, Suclg1, SULT1C1, Sult2a1,
Swi5, Tars1, Tcp1, Tm4sf4, Tmed7, Tmed9, Tmem150a, Tmem205, Tmem256, Tmem53, Tpsb2, Tpt1, Tram1, Tsc22d1, Tsku, Tst, Txndc15, Ugp2, Ugt2b15, Uqcc2, Uqcrc2, Uqcrh, Urod, Vegfa, Vtn,
Wbp1l, Xpo7, Zfand6
